BRD-K88544581_CI 976_PC3_24.0_h_80.0_um
Homo sapiens, Harmonizome dataset LINCS L1000 CMAP Signatures of Differentially Expressed Genes for Small Molecules

Set type: small molecule perturbation
Association: gene-small molecule associations by differential expression of gene following small molecule perturbation
Measurement: gene expression by L1000 assay

Increased expression (30):
- NDRG1 (N-myc downstream regulated 1)
- BTG2 (BTG anti-proliferation factor 2)
- MTMR11 (myotubularin related protein 11)
- PFKFB3 (6-phosphofructo-2-kinase/fructose-2,6-biphosphatase 3)
- MGLL (monoglyceride lipase)
- IL7R (interleukin 7 receptor)
- PCK1 (phosphoenolpyruvate carboxykinase 1)
- PHGDH (phosphoglycerate dehydrogenase)
- PSAT1 (phosphoserine aminotransferase 1)
- DDIT4 (DNA damage inducible transcript 4)
- FADS1 (fatty acid desaturase 1)
- SEL1L3 (SEL1L family member 3)
- ASS1 (argininosuccinate synthase 1)
- CCL4 (C-C motif chemokine ligand 4)
- ADM (adrenomedullin)
- SLC3A1 (solute carrier family 3 member 1)
- GULP1 (GULP PTB domain containing engulfment adaptor 1)
- CBS (cystathionine beta-synthase)
- PCK2 (phosphoenolpyruvate carboxykinase 2, mitochondrial)
- BASP1 (brain abundant membrane attached signal protein 1)
- IL1B (interleukin 1 beta)
- SLC16A3 (solute carrier family 16 member 3)
- RAB29 (RAB29, member RAS oncogene family)
- CLIC4 (CLIC family member 4)
- TNIP1 (TNFAIP3 interacting protein 1)
- DUSP5 (dual specificity phosphatase 5)
- HMOX1 (heme oxygenase 1)
- MMP1 (matrix metallopeptidase 1)
- SERPINB2 (serpin family B member 2)
- BTG1 (BTG anti-proliferation factor 1)

Decreased expression (10):
TIMP3, SELENOP, CDC45, PWP1, FASTKD5, HHEX, SCG2, STK38L, ITM2A, CCN1
